AF-72-PP21_10uM
Homo sapiens, Harmonizome dataset NIBR DRUG-seq U2OS MoA Box Gene Expression Profiles

Dose=10uM, Donepezil, Acetylcholinesterase Inhibitors targeting ACHE (Novartis, 3152)

Link: https://pubchem.ncbi.nlm.nih.gov/compound/3152
Set type: drug perturbation
Association: gene-drug perturbation associations by differential expression of gene following drug perturbation
Measurement: gene expression by RNA-seq

Increased expression (640):
SERPINB2 MMP1 ATP6V0B MMP9 KISS1 HMGA1 SIGLEC15 UPP1 HRNR PSMD2 TNIP1 CSF3 SPHK1 IL1A TIMP1 SLC25A37 SELENOM ESM1 MT2A PLAUR TIE1 SDC4 CXCL8 MFSD2B FOXD1
PRR9 SH2D2A IER3 IL32 TGM2 SSR3 CTSS SPNS1 SPRR2D EFHD2 FKBP1A TM4SF1 MYEOV CXCL3 SAA2 CSF2 SCG5 SERPINA1 CTSB CD59 SYTL3 ID3 GSTO1 CCL3 ARPC4-TTLL3
AUP1 SMAGP TMEM132A IL24 RANGAP1 PFN1 PPIF BOP1 MMP3 RHOC PPP1R18 RNASEK PLEC LINC02762 IL4I1 G0S2 FOSL1 MVP ETV4 TOMM34 PDLIM4 ARPC1B ARHGAP22 SNU13 NEDD4L
SEMA7A CD63 FXYD5 GUK1 SOD2 PHC2 ZNF593 LAMC2 TMEM158 ROBO4 FHOD1 BCL2A1 EIF3C LAMA1 TMEM205 PSMG3 SCAMP3 NFKBIE BIK SEC61A1 NFKBIA ITPA IMP4 MPRIP CSNK1E
ALPL SQSTM1 SDF2L1 CASP4 PSMB7 HLA-A SHC1 CTPS1 ZNRD2 ID1 TRAF1 MMP10 CLMB DCDC2C NME1 MRPS34 TSPO PFDN2 EIF4EBP1 NFKB2 EXOSC4 SLAMF9 UBC FKBP1C LAMB3
TMEM156 RELB ITGB5 POLR1D SSR4 TMEM208 VGF CIB1 RPS19BP1 MAP2K3 LAPTM5 GADD45GIP1 IPO4 BIRC3 FAU SYNGR2 ZNHIT1 HGS KRTAP2-3 CD44 MLC1 CHRNA9 SLC39A13 PPY SRMS
BCAP31 SLC3A2 MAPKAPK3 KCNMA1 MRPL15 ITGA2 TNF HLA-E TMEM147 GCNA PLK3 TMBIM6 PI3 SCO2 SLC22A1 ANTXR2 CAPN2 NAA10 GPATCH4 TPD52L2 IL1RAPL1 PES1 UBA52 GLRX C3
NLRP3 CYSTM1 ADGRE1 CLTB IFITM3 COMMD5 EEF1AKMT4 OSBP2 TRIB3 SLC52A2 KIFC3 TIMM13 KRT18 RNF145 FMNL1 RHOF RFTN1 MRPL41 OAF QSOX1 RRP12 HSPA8 PRDM1 TRNP1 AVPI1
TSPAN4 SPRR2A LSM10 CDC37 ALG3 IL11 ISG20 EBNA1BP2 OCIAD2 ATAD3B FRMD6 EIF6 GRINA RAC2 NUDC PLAU WDR45 ATP5MC1 ZC3H12A ERRFI1 POU2F2 SH2D5 LRRC8A CAMK2N1 FARSA
TTC9B CENPX MTCH1 VPS25 MRPL52 ASL IFRD2 MRPS25 AGTRAP FN1 GPANK1 EMG1 GRAMD1B MBOAT7 GMFG RPL22L1 WDR74 MCL1 MAFF RGS3 PLEKHB2 MYDGF RPLP2 YRDC IKBKE
VSTM1 CLIC1 OPTN MFGE8 ADRM1 CNPY2 AMPD2 EHD1 PTX3 RUVBL2 MICOS13 CSNK2B NOP16 SERINC3 TENM4 RELT BOLA2B MAP7D1 RPS15 DGKD NTMT1 SLC43A3 ATOX1 DDX41 NHP2
YIF1A CCND3 KCNH8 SYNJ2 RGL2 MRPL12 PSME2 CLEC11A RPL37A NIBAN2 FASTKD4 PPP1R15A UROD PRELID1 TUBA1C CCL20 ENTR1 ABHD2 DMAC1 RGMB TAGLN3 IFI27L2 DNMBP SLCO4A1 LYPLA2
SNRPB WWC1 DRC4 RNASEH2A MAOA DDRGK1 CD82 SHISA5 DNAJA1 PSMB8 KCNG1 TSPAN5 EIF5AL1 SERP1 NRIP3 TANK DVL1 ELOVL1 GPSM3 COL22A1 TXNL4B NDUFV3 KRT34 PLPP2 SPOCD1
AP2S1 PPIB PPP6R1 EVA1A CLPTM1 LETM2 BID DDX56 MGLL PSMB3 LSM7 RNF181 PTPN7 TMEM120B JMJD6 ARPC2 ALOXE3 HCLS1 MAGEA4 DUSP5 DPF3 EIF2B5 PPM1F HTRA2 NDUFAF8
APRT BDKRB1 UCK2 NPM3 NOL6 TFPT CDC123 AK1 MDH2 STOML2 RPS9 PIEZO1 RBM19 SLC20A1 HM13 AREG MT1H PXDN COL13A1 AEBP1 KATNB1 WDR3 TPM2 MUC12 MLKL
TBL3 ATG101 PUF60 IL23A RNASE7 TIMM17B KLF16 INF2 MAPKAPK2 RHOG PELO ATP6V0E1 TNFRSF12A VAPA MYH16 ABHD14A-ACY1 CCT3 EMP3 GPR4 GPAT3 MFSD12 ERCC1 CHPF CCT5 NUDT5
TPST1 HMGA2 DOCK4 PSMC3 EDF1 NOP10 TRIM27 CYB5R1 MYC TRMU FIS1 TRIM25 MRPL23 LPXN EXOSC5 UBXN1 GLIPR1 EHBP1L1 DCTPP1 ZFYVE27 GOLT1A LGALS1 ASB1 SPRED3 SLC25A19
YWHAB IER2 MEAK7 UBB POLR2F TTLL12 RGS14 ESRRA EMP1 FAM174C CCT4 TMBIM1 FRMD4A PTRH2 HMGXB3 HLA-B SUPT5H C19orf53 MRPL4 UBE2M OLAH PRDX5 EXTL3 CHURC1-FNTB PTGES3L-AARSD1
PKIA IL7R CRADD PLOD1 NDUFS7 ZYX NOMO2 PSMD8 CCT2 PHLDA2 FBXL15 SPCS3 M6PR TNFAIP1 TATDN2 CKB PSMD4 CD68 GPR137 TMOD1 TMX2 PSMA3 ERCC2 VEGFC SEC14L3
CORO7-PAM16 ADGRL4 NDUFA11 FAHD2A ITGA5 SRPX AGO2 DUSP2 FGF5 GMPPA COL27A1 IFITM2 ELOA EMC6 CXXC1 RRP1B NFKB1 EPHA2 LRRC38 TNFAIP3 SERPINB8 SLC19A1 PLEK2 N4BP3 PSMA5
RPN1 ANOS1 NDUFV1 ARFRP1 SH2B3 STEAP1 SLC25A21 DCLK1 CD83 CPEB2 ROMO1 LTV1 TFE3 SLC27A4 MAP1LC3B2 RRP9 ZNF697 MRPS2 SF3B5 ANKRD11 TUBA1B TRAP1 IRAK2 LRP10 RPL18A
EIF1AD GDPD5 CD276 NOC2L DENR LY6K IFFO1 DERL1 LTBR TOMM5 ARHGAP18 TRAPPC2L TMEM109 TRAF4 DDA1 EIF3D PTRH1 RER1 CDC42EP2 SMIM13 CLUH NEDD8 CSK AMDHD2 PSMD12
SFXN3 NFKBIB DUS1L UQCR11 PPAN-P2RY11 KRT15 STARD3 RHOT2 EHD4 MRPS23 VASP ATP5F1D P4HB PRDX4 GNG11 CIAO2B HMGCS1 LIMD2 CHST2 C11orf68 B3GNT5 AK2 HMOX2 EIF2B2 SLC1A5
GALNT18 MMP14 KRT6A MSRA TRIM47 TAPBP MAP3K7CL GET3 RSL1D1 TRMT61A POP7 CALR MTFP1 MRPL54 SLC66A1 DMBT1 DHX37 ZNFX1 RHBDF2 DNAH3 KIAA1549L PSMB6 LTB PRPF31 BUD31
EFR3B FBXO32 VGLL3 ST3GAL4 PINX1 DGAT1 NDUFB9 LCE1C STX1A CATSPER1 PSMB1 REEP5 PLIN3 ETNK2 GALE EIF5A2 PSMB5 PLXNA2 NPDC1 DRAP1 TWIST2 NME1-NME2 POLR3D WDR46 BEX2
ADAMTS6 PPP1R14B CDC34 NDUFB11 HES7 BSG SLC9B2 SGTA PSMA7 TSTD1 SZRD1 FAM167A PRR13 C6orf58 FOXO1

Decreased expression (652):
TMSB4X, PDLIM1, CLPTM1L, TPM1, HAPLN1, CRYAB, PCLO, EDN2, KRT17, KRT80, MAGED1, CPA4, MDK, CLU, ALOX5, AP1M2, GSN, LOXL4, FXYD6-FXYD2, TMEM37, TNNI3, TNNT2, BMP4, MMP24, C1orf198,
LMCD1, SPARC, STMN1, CXCL14, ERG28, CRABP2, SDC2, LOXL1, MARCKSL1, OLFML3, COL1A1, IMPA2, GADD45B, GSTM4, FSTL1, S100A10, GLI2, UCP2, NPPB, SNAPC1, RHOBTB3, SMIM29, IGFBP5, CDKN2C, ZXDB,
HMGB2, SSC4D, CALB2, FLOT1, ABLIM1, RNF187, NDN, TAGLN, APLP1, HSPB1, GNAS, NNMT, JUND, NXN, ECH1, FDXR, SLC12A7, RAB11FIP1, CNN1, TK1, PHGDH, ACKR3, TIMP3, TMEM106C, CAV1,
RAB11FIP4, WNT11, ANO2, ZNF395, COL16A1, ANXA10, KRT8, CDKN3, MXD3, PIANP, GLIPR2, PCLAF, HCFC1R1, MAB21L4, NCAPD2, C1QTNF2, IDH2, RHOB, F2R, CNN3, GLS2, SOCS1, GALNT10, FHL2, EEF1A1,
TRIM16, ADGRG1, ALDH3B1, EDIL3, AKIP1, TPT1, REXO2, GPX1, KIF20A, CMC4, SYNPO, LAMA5, DYSF, CALM3, UBL4A, FOXS1, PFDN1, MUSK, SEPHS1, TCP11L1, DDB2, RCAN3, TMEM200C, ZNF404, MAGED2,
DHRS2, RAB7B, SCD, ARL6IP1, MSMO1, TUFT1, DKK3, NME4, RRM2, SELENOW, RAB15, CCDC3, RIPOR2, PEBP1, PDLIM2, ADD3, RPS27L, C1QL1, SUMO2, SH3BP5, SCARA3, DNAJB2, HOXC11, MINDY4, TUBB,
NFIB, PLAC8, FOLR2, RPL13A, METRNL, TUBB2B, SNRPN, ARHGEF39, TMEM45A, CALM1, TPGS2, MISP, SLC2A4RG, CSDC2, KRT14, SOX4, CABLES2, CBX1, CDKN2D, TIAM2, LYPD1, ANP32A, FADS2, ELAVL1, CCL26,
CD70, DHCR7, FTL, ZKSCAN2, CREB3L1, FTH1, MAGEA8, SMPDL3B, LOC102724023, MN1, TAGLN2, PIF1, ZWINT, KIAA1671, MTUS1, CDC42EP3, TYMS, ZBTB5, TMEM14A, HEXD, CDKN1B, LGMN, C1orf53, PIMREG, WBP1,
GXYLT2, PDXK, MFAP2, TUBB2A, DCBLD1, EPHX1, HAUS4, MOB3B, TARDBP, RTN4R, CDKN1C, TINAGL1, SDR39U1, TEAD2, ADI1, MAF, CITED2, RHBDL3, KRT81, TP53, DAAM2, LMBR1, TGFB2, ERBB2, OAT,
ARF5, GSTZ1, TNNT1, TMSB15B, PKIB, HDAC6, TRIM5, HSD17B4, RARRES2, RNF5, GP6, CYB5A, GALNT17, PARD6G, C19orf33, WNT6, CBX2, PLCD1, NTM, C6orf15, MYL9, PXMP2, SDC3, PLCXD1, DLGAP5,
GPX3, NUDT13, SDC1, LRRN1, NIPSNAP1, NREP, RNPEP, LITAF, MED14, DTX2, ZCRB1, SDK1, CLDN4, CTSV, SH3BGRL, KCNMB4, HDHD2, GGA2, RPS4X, MVB12B, ARSI, NANOS3, CNPY4, SEPTIN3, PINK1,
BIRC7, SAC3D1, CAVIN1, AKR7A2, WFS1, USP22, KIF20B, CLIC3, CA12, FDFT1, BIRC5, HES6, LFNG, RAB32, RUNX2, TCF7L1, CKAP5, LRIG1, ARL8A, TRO, NABP2, SERPINH1, PBX1, ANXA8L1, YWHAQ,
KIF4A, FGF21, CRMP1, C5orf46, MVK, SYTL1, P4HTM, ZNF32, BBC3, HNRNPD, PKP2, PAFAH1B3, RHOA, CARD10, LRRC37B, PRAG1, PSRC1, CENPH, KCNH2, BCAM, NAP1L1, FZD2, PLK2, SLC25A1, NTPCR,
COBL, POLR1A, SESN3, TGM1, FRMD5, COL5A1, VAMP1, RPL3, SERPING1, HPS4, ADGRB2, MAP1B, HRCT1, RDH10, CDC25B, TKFC, KIF23, POMZP3, ANKRD2, PGM1, TXNRD2, HMGN2, CDK2AP1, SVBP, FGFR2,
LTA4H, SEPTIN6, CRY2, FECH, LPCAT3, PPME1, HNRNPA2B1, VAMP8, GPC4, CENPA, CTSF, APPBP2, DTYMK, ZNF467, ROGDI, MAP3K20, FOXO6, SNTA1, GAMT, RAB26, ADD1, SH3D19, LIMS1, NUAK1, ARL3,
DOCK2, RPS18, CCDC167, VAMP5, C11orf71, ERH, CDIP1, AMPH, ATP5MC2, COX18, LONP1, CACFD1, GLO1, NEK7, SREBF1, PHLDA3, KDM1A, AHNAK2, GNAZ, SAMD1, PTMA, KREMEN2, CPNE2, PRAME, CENPM,
USP6NL, CDCA8, PLCE1, TENT5B, EIF3L, CLTCL1, FSCN1, CYTH3, TXNRD3, PPP4R1, HMGN3, CRYBG2, SELENOH, TGFBI, SPTAN1, PLEKHO1, DCHS2, EPHB3, CXXC5, WBP1L, CDK4, JARID2, DECR2, KRT16, KNSTRN,
RING1, CGB8, LSM4, ZC4H2, IGFBP6, CEP250, BTG2, ZMIZ1, BARD1, C1D, TUB, FBXO2, RGS9BP, LMTK3, SNN, ACOT2, ERP29, MRGBP, PRSS2, MOXD1, FKBP9, BMPR2, LIMS2, DEPDC1B, BEST1,
DIPK1B, YWHAH, VSIG10, CCNB2, GABARAP, CFH, OSBPL10, FAM149B1, TADA3, PMEPA1, SCX, TMPRSS3, VGLL2, LRRN2, RNF11, USP40, GSE1, UXT, GLRX5, ARHGAP29, HR, MPND, ABHD12, PDLIM7, RSRC1,
OGG1, PEF1, GLYAT, L1CAM, CTXN1, NSMCE3, AOPEP, AMER1, PIP5KL1, LDLRAD4, VEZF1, MRAS, SHOC1, NAXE, NFATC3, ILDR2, TP53I11, BAIAP2L1, MICU1, NAA38, KANK2, CYP26B1, XXYLT1, DPP3, ZRANB1,
MLH3, ANAPC11, APOLD1, IRF2BP2, ARVCF, CDCA3, CDC25C, PGRMC2, RACGAP1, ARPIN-AP3S2, UBXN2A, S100A4, SERPINB6, MELK, CKAP4, EMID1, SPOP, NCAPG, DNAJC1, NCOR1, ZBED11, MCM6, SPIRE2, GPC6, PDK2,
CENPF, DPYSL3, RNASE3, CSTB, ARHGEF40, MUC3B, NANOS1, JPH3, HP1BP3, FAM222B, CCNG2, SAP130, CEP78, ALDH7A1, AK5, PLEKHG4B, FEN1, USP39, ESYT1, RIMS3, CAMTA1, ZNF821, NOTCH3, SYNGR1, RGMA,
TRAIP, JPT2, ACCS, TMEM219, ZCCHC24, SEPTIN11, TMEM98, FOXN3, GPR87, BLOC1S6, RDX, SLBP, SMOX, REPIN1, FYTTD1, TRIM73, PLPP3, ZMYM6, PCBP1, SSBP2, VTI1B, MAP4, PKN1, NUDT14, KDELR3,
AHCYL1, C11orf96, TOP2A, EIF2AK1, ZMYM3, GALNT2, TMEM255A, PTMS, INPP5F, KMT2E, SMAD6, LRRC23, UBE2C, NSG1, RAP2B, PALLD, MRFAP1, SH3BP4, SYT12, TENM2, ZSCAN29, RTN3, JADE1, CASD1, CNNM2,
KDM4A, GASK1B, MFN1, LANCL1, TRIM6-TRIM34, TNFSF9, HJURP, SEMA3B, KTN1, DUSP15, FAM171A2, BEX3, ENAH, WNT5B, ACAA2, SMIM19, ATP6AP1, PLK1, BABAM2, IGFBP7, DHTKD1, LCTL, TP53INP1, TCEA1, DVL2,
SEMA6B, MPP7, UPF2, ENHO, THRA, FANCG, ZNF260, MAGED4B, SSRP1, F11R, RECK, PRCP, NINJ1, LSM14B, TNS3, MYO5B, HOXC13, PTOV1, CAMK2N2, NEURL1B, PHLDB2, HIPK3, DDIT4, SACK1D, ZFAND6,
SEC61A2, NPC2
